MGS674 Human vast lat sepsis v cont GSE13205
Homo sapiens, Enrichr library SysMyo Muscle Gene Sets

Study: GSE13205
Set type: genes differentially expressed in disease samples or models against controls
Resource: http://sys-myo.rhcloud.com/

Down-regulated or lower (95):
AAMDC, ABCB4, ABR, AGMAT, AIG1, ALDH1A2, ANKH, AOPEP, AQP4, ATP2B2, BHLHE41, BTBD6, C10orf71-AS1, CA14, CAB39L, CAMTA1, CCN3, CCNG1, CDCA7L, CIART, CNNM4, COL15A1, COQ10A, DBP, DHRS7C,
DOK5, DUSP28, ECHDC2, EML1, ENAM, EPB41L2, FILIP1L, FITM1, FN1, FRAS1, FYCO1, GYPC, IFIT1, IRS1, ITGB1BP2, ITGB6, JAK2, KCNN2, KLHDC3, KLHL31, LAPTM4B, LDAF1, LDLRAD4, LGI1, LMCD1,
LMOD1, LSMEM1, MAP6D1, MIR133A1HG, MLF1, MPPED2, MTARC2, MYH7B, NIPSNAP3B, NPY6RP, NREP, OTUD1, PDP1, PDZRN3, PIK3C2B, PLAAT1, PLCB1, PLXDC1, PPP1R1C, PPP2R3A, PRR16, PRSS23, RAB10, RASL12, RCSD1,
RGS3, RNF150, RP11-166D19.1, RP11-504A18.1, RP4-680D5.8, RTN4, SBK1, SEMA5A, SLC1A7, SLC25A30, SLC2A4RG, SMCO1, SNAI3, SPX, TAL2, TET1, TLN2, TM6SF1, XPO4, ZNF204P
